# CPC006 SW620 6H-BRD-K56411643-10.0

Organism: Homo sapiens
Source: Enrichr library LINCS L1000 Chem Pert
Set type: genes differentially expressed after treatment with a drug or compound
Resource: https://clue.io/

Up-regulated or higher (99):
- UTP14A (UTP14A small subunit processome component)
- DMAC2 (distal membrane arm assembly component 2)
- PHGDH (phosphoglycerate dehydrogenase)
- CEP72 (centrosomal protein 72)
- ASMTL (acetylserotonin O-methyltransferase like)
- ARHGEF3 (Rho guanine nucleotide exchange factor 3)
- IL15 (interleukin 15)
- C1QB (complement C1q B chain)
- KRT10 (keratin 10)
- COPZ2 (coat protein complex I subunit zeta 2)
- SMC1A (structural maintenance of chromosomes 1A)
- ZC3H7B (zinc finger CCCH-type containing 7B)
- BCKDK (branched chain keto acid dehydrogenase kinase)
- NOP16 (NOP16 nucleolar protein)
- ASRGL1 (asparaginase and isoaspartyl peptidase 1)
- B9D2 (B9 domain containing 2)
- LAP3 (leucine aminopeptidase 3)
- ELAVL1 (ELAV like RNA binding protein 1)
- BAP1 (BRCA1 associated deubiquitinase 1)
- EIF4B (eukaryotic translation initiation factor 4B)
- ADH5 (alcohol dehydrogenase 5 (class III), chi polypeptide)
- HNF4G (hepatocyte nuclear factor 4 gamma)
- ADAM11 (ADAM metallopeptidase domain 11)
- GAPDH (glyceraldehyde-3-phosphate dehydrogenase)
- CACNG5 (calcium voltage-gated channel auxiliary subunit gamma 5)
- HIGD2A (HIG1 hypoxia inducible domain family member 2A)
- IL22RA1 (interleukin 22 receptor subunit alpha 1)
- C1QA (complement C1q A chain)
- PPFIBP2 (PPFIB scaffold protein 2)
- DOCK6 (dedicator of cytokinesis 6)
- EPS8L1 (EPS8 signaling adaptor L1)
- REEP5 (receptor accessory protein 5)
- JUN (Jun proto-oncogene, AP-1 transcription factor subunit)
- ARPC2 (actin related protein 2/3 complex subunit 2)
- HOMER2 (homer scaffold protein 2)
- RITA1 (RBPJ interacting and tubulin associated 1)
- CAPZA2 (capping actin protein of muscle Z-line subunit alpha 2)
- ABI2 (abl interactor 2)
- HBB (hemoglobin subunit beta)
- CDH3 (cadherin 3)
- CCND2 (cyclin D2)
- ABCB6 (ATP binding cassette subfamily B member 6 (LAN blood group))
- DSG2 (desmoglein 2)
- KBTBD2 (kelch repeat and BTB domain containing 2)
- CCL25 (C-C motif chemokine ligand 25)
- CHRDL1 (chordin like 1)
- HIGD1B (HIG1 hypoxia inducible domain family member 1B)
- COL1A1 (collagen type I alpha 1 chain)
- ITPR1 (inositol 1,4,5-trisphosphate receptor type 1)
- TNK2 (tyrosine kinase non receptor 2)
- NREP (neuronal regeneration related protein)
- COQ8A (coenzyme Q8A)
- CEP76 (centrosomal protein 76)
- TCF12 (transcription factor 12)
- PPCDC (phosphopantothenoylcysteine decarboxylase)
- PTK2B (protein tyrosine kinase 2 beta)
- CRKL (CRK like proto-oncogene, adaptor protein)
- AASS (aminoadipate-semialdehyde synthase)
- CTBP2 (C-terminal binding protein 2)
- EDA (ectodysplasin A)
- DLGAP4 (DLG associated protein 4)
- BATF (basic leucine zipper ATF-like transcription factor)
- ZNF586 (zinc finger protein 586)
- ZNF148 (zinc finger protein 148)
- FBXO9 (F-box protein 9)
- HAX1 (HCLS1 associated protein X-1)
- HLF (HLF transcription factor, PAR bZIP family member)
- DICER1 (dicer 1, ribonuclease III)
- CACYBP (calcyclin binding protein)
- DNTTIP2 (deoxynucleotidyltransferase terminal interacting protein 2)
- TAF1A (TATA-box binding protein associated factor, RNA polymerase I subunit A)
- ST8SIA3 (ST8 alpha-N-acetyl-neuraminide alpha-2,8-sialyltransferase 3)
- SH3BP5 (SH3 domain binding protein 5)
- BSPRY (B-box and SPRY domain containing)
- DVL1 (dishevelled segment polarity protein 1)
- CD44 (CD44 molecule (IN blood group))
- AAK1 (AP2 associated kinase 1)
- AURKA (aurora kinase A)
- HNRNPA3 (heterogeneous nuclear ribonucleoprotein A3)
- ARID4B (AT-rich interaction domain 4B)
- PPIA (peptidylprolyl isomerase A)
- DNAI2 (dynein axonemal intermediate chain 2)
- NAXD (NAD(P)HX dehydratase)
- CASP10 (caspase 10)
- LILRB3 (leukocyte immunoglobulin like receptor B3)
- AKAP9 (A-kinase anchoring protein 9)
- FOXC2 (forkhead box C2)
- CBFA2T2 (CBFA2/RUNX1 partner transcriptional co-repressor 2)
- STUM (stum, mechanosensory transduction mediator homolog)
- MELK (maternal embryonic leucine zipper kinase)
- MLF1 (myeloid leukemia factor 1)
- HSP90B1 (heat shock protein 90 beta family member 1)
- HCCS (holocytochrome c synthase)
- CARMIL1 (capping protein regulator and myosin 1 linker 1)
- NOTCH1 (notch receptor 1)
- MOG (myelin oligodendrocyte glycoprotein)
- CCR9 (C-C motif chemokine receptor 9)
- C11orf71 (chromosome 11 open reading frame 71)
- PTPN22 (protein tyrosine phosphatase non-receptor type 22)

Down-regulated or lower (34):
- ADCK2 (aarF domain containing kinase 2)
- ADK (adenosine kinase)
- AGL (amylo-alpha-1,6-glucosidase and 4-alpha-glucanotransferase)
- AKIRIN2-AS1
- AKR1A1 (aldo-keto reductase family 1 member A1)
- ANAPC5 (anaphase promoting complex subunit 5)
- AOX1 (aldehyde oxidase 1)
- APBB2 (amyloid beta precursor protein binding family B member 2)
- BCL6 (BCL6 transcription repressor)
- BEX4 (brain expressed X-linked 4)
- BPIFA1 (BPI fold containing family A member 1)
- CACNB1 (calcium voltage-gated channel auxiliary subunit beta 1)
- CAPNS1 (calpain small subunit 1)
- CAPRIN1 (cell cycle associated protein 1)
- COPB2 (coat protein complex I subunit beta 2)
- CTTN (cortactin)
- DAXX (death domain associated protein)
- DNAJC16 (DnaJ heat shock protein family (Hsp40) member C16)
- DSN1 (DSN1 component of MIS12 kinetochore complex)
- EID1 (EP300 interacting inhibitor of differentiation 1)
- ELAVL1 (ELAV like RNA binding protein 1)
- GABBR1 (gamma-aminobutyric acid type B receptor subunit 1)
- INO80B (INO80 complex subunit B)
- MAN2B1 (mannosidase alpha class 2B member 1)
- NPAS2 (neuronal PAS domain protein 2)
- NR3C1 (nuclear receptor subfamily 3 group C member 1)
- OXCT1 (3-oxoacid CoA-transferase 1)
- PPP6R1 (protein phosphatase 6 regulatory subunit 1)
- PSMD10 (proteasome 26S subunit, non-ATPase 10)
- RAB27A (RAB27A, member RAS oncogene family)
- TAF6 (TATA-box binding protein associated factor 6)
- UBE2J1 (ubiquitin conjugating enzyme E2 J1)
- ZNF783 (zinc finger protein 783)
- ZNHIT2 (zinc finger HIT-type containing 2)
